Organism: Homo sapiens
Source: Enrichr library HDSigDB Human 2021
Set type: gene signatures collected for Huntington's disease research
Resource: https://www.hdinhd.org/

Genes (14):
- GNG4 (G protein subunit gamma 4)
- IL20RA (interleukin 20 receptor subunit alpha)
- LBHD2 (LBH domain containing 2)
- REC8 (REC8 meiotic cohesin complex component)
- CALB2 (calbindin 2)
- GAD1 (glutamate decarboxylase 1)
- RERG (RAS like estrogen regulated growth inhibitor)
- POMC (proopiomelanocortin)
- CGA (glycoprotein hormones, alpha polypeptide)
- DLX1 (distal-less homeobox 1)
- GPR153 (G protein-coupled receptor 153)
- SP8 (Sp8 transcription factor)
- CACNG5 (calcium voltage-gated channel auxiliary subunit gamma 5)
- USH1G (USH1 protein network component sans)

Set: Down-regulated Genes In Cortex Of 2 Mon HD Q175 Mice Vs Q20 PMID26900923
Study: PMID:26900923
